CRCGN017_MCF10A.TP53.M_24H:E11
Homo sapiens, Harmonizome dataset Carcinogenome Chemical Perturbation Carcinogenicity Signatures

endosulfan 33.66 um perturbation at 24 h in MCF10A.TP53.M (Carcinogenome)

Set type: small molecule perturbation
Association: gene-small molecule perturbation associations by differential expression of gene following small molecule perturbation
Measurement: gene expression by L1000 assay

Increased expression (85):
- IL1B (interleukin 1 beta)
- STX1A (syntaxin 1A)
- CDCA4 (cell division cycle associated 4)
- NR3C1 (nuclear receptor subfamily 3 group C member 1)
- SERPINE1 (serpin family E member 1)
- ADO (2-aminoethanethiol dioxygenase)
- SYNGAP1 (synaptic Ras GTPase activating protein 1)
- FHL2 (four and a half LIM domains 2)
- NRIP1 (nuclear receptor interacting protein 1)
- SLC37A4 (solute carrier family 37 member 4)
- GATA3 (GATA binding protein 3)
- FOSL1 (FOS like 1, AP-1 transcription factor subunit)
- TBC1D31 (TBC1 domain family member 31)
- COL4A1 (collagen type IV alpha 1 chain)
- STK10 (serine/threonine kinase 10)
- SSBP2 (single stranded DNA binding protein 2)
- HMGA2 (high mobility group AT-hook 2)
- LIMA1 (LIM domain and actin binding 1)
- TSKU (tsukushi, small leucine rich proteoglycan)
- EGR1 (early growth response 1)
- HOXA5 (homeobox A5)
- G0S2 (G0/G1 switch 2)
- S100A7 (S100 calcium binding protein A7)
- ACOT9 (acyl-CoA thioesterase 9)
- KCTD5 (potassium channel tetramerization domain containing 5)
- COL4A2 (collagen type IV alpha 2 chain)
- MARK3 (microtubule affinity regulating kinase 3)
- PLEK2 (pleckstrin 2)
- RELB (RELB proto-oncogene, NF-kB subunit)
- ZNF143 (zinc finger protein 143)
- TMEM109 (transmembrane protein 109)
- NUCB2 (nucleobindin 2)
- GPHRA (golgi pH regulator A)
- PYGL (glycogen phosphorylase L)
- CCL2 (C-C motif chemokine ligand 2)
- LAMB3 (laminin subunit beta 3)
- NPIPB6 (nuclear pore complex interacting protein family member B6)
- FIP1L1 (factor interacting with PAPOLA and CPSF1)
- EIF4H (eukaryotic translation initiation factor 4H)
- IL1A (interleukin 1 alpha)
- PNKP (polynucleotide kinase 3'-phosphatase)
- PTHLH (parathyroid hormone like hormone)
- GTF2E2 (general transcription factor IIE subunit 2)
- ITGA5 (integrin subunit alpha 5)
- BMS1 (BMS1 ribosome biogenesis factor)
- SERTAD2 (SERTA domain containing 2)
- TRIB1 (tribbles pseudokinase 1)
- IER3 (immediate early response 3)
- FXYD5 (FXYD domain containing ion transport regulator 5)
- ARMCX5 (armadillo repeat containing X-linked 5)
- TRAPPC4 (trafficking protein particle complex subunit 4)
- DUSP6 (dual specificity phosphatase 6)
- UBE3C (ubiquitin protein ligase E3C)
- SPINK2 (serine peptidase inhibitor Kazal type 2)
- PTER (phosphotriesterase related)
- TRIP6 (thyroid hormone receptor interactor 6)
- KRT6B (keratin 6B)
- EGR3 (early growth response 3)
- RPL36A (ribosomal protein L36a)
- BHLHE40 (basic helix-loop-helix family member e40)
- SERPINE2 (serpin family E member 2)
- TXNDC5 (thioredoxin domain containing 5)
- MAP4K4 (mitogen-activated protein kinase kinase kinase kinase 4)
- DUSP4 (dual specificity phosphatase 4)
- TYR (tyrosinase)
- ABCF1 (ATP binding cassette subfamily F member 1)
- ACAA1 (acetyl-CoA acyltransferase 1)
- LRFN4 (leucine rich repeat and fibronectin type III domain containing 4)
- TBXT (T-box transcription factor T)
- PHLPP1 (PH domain and leucine rich repeat protein phosphatase 1)
- HOPX (HOP homeobox)
- HBEGF (heparin binding EGF like growth factor)
- EEF2 (eukaryotic translation elongation factor 2)
- DNAJC1 (DnaJ heat shock protein family (Hsp40) member C1)
- CHIC2 (cysteine rich hydrophobic domain 2)
- SLC25A13 (solute carrier family 25 member 13)
- MYO5A (myosin VA)
- IBTK (inhibitor of Bruton tyrosine kinase)
- IER2 (immediate early response 2)
- GNG12 (G protein subunit gamma 12)
- RANBP2 (RAN binding protein 2)
- JMJD1C (jumonji domain containing 1C)
- MYC (MYC proto-oncogene, bHLH transcription factor)
- FLNB (filamin B)
- TCEA2 (transcription elongation factor A2)

Decreased expression (151):
CHMP4B HMGCR ATP6V0B FBXO21 DNAJC15 NSDHL MSMO1 CIAPIN1 PRR15L INSIG1 HMGCS1 CCNB1 G3BP1 AOPEP ZXDC GOLT1B ADI1 GRN TMEM50B UBFD1 ARL2BP SYNE2 TSPAN4 HADH PF4
CYB5B PRKAR2B PHKG2 DYNLT3 ELOVL6 PRUNE2 YARS2 NDST3 CIRBP DCAF11 KRT14 WDR73 PNPO RCOR3 HCK RPIA HSPA1B C2CD5 FECH PRCP HSD17B7 HPCA HSD17B11 SLC35E2B ACHE
EEF1A2 PARM1 DNAJB1 EMC9 MRPL49 ABHD4 SLC2A6 NUPR1 IFT38 MSLN ZBTB16 NMRK1 PSME1 RNF170 SINHCAF ATF5 DHCR24 CMAS KRABD4 NOX1 HSPH1 PARD6A ITM2B WFDC1 RAB5B
RPAP2 GOLT1A ATP2A3 DNAJB4 CFP RBFOX1 PSMB10 TRIM22 GTF2IRD2B GADD45B PEX13 UTF1 FAM13B PTPRN OPLAH IPO8 PSME2 COXFA4 SLC31A2 TRNAU1AP SCGB1D1 CYCS NUDT9 CLDN7 GDAP1
SOAT2 PTPRU TULP3 RPN1 FDXR SUPV3L1 TCTN1 MTFR1 AGL GP9 PTH1R MPC1 BANK1 GPR6 GCH1 DDIT4 GFI1B CCND3 ALDOC KLK1 GREM2 IL1R1 DECR1 BPHL DOK4
MFSD1 MCCC2 RAI2 PSMA5 ICAM5 SLC29A2 CEMIP DMTN SMAD9 HTR2C DNM1L SLC35A5 TWSG1 EHD3 SMIM29 DPP3 OSBP2 ZDHHC13 TKT HSD11B2 PKP2 PDE2A FUT6 HERC6 PLA2G12A
SGCE
